CPC006 VCAP 6H-mk-2206-10.0
Homo sapiens, Enrichr library LINCS L1000 Chem Pert

Set type: genes differentially expressed after treatment with a drug or compound
Resource: https://clue.io/

Up-regulated or higher (150):
ATP6V0C ELAVL2 KCNK1 CDK2 ENC1 SORBS3 VPS26C DSG2 NPHP4 DUT CCNA2 ING1 CYP2A7 CDC20 COPS7B COPS8 ARID3B ABL1 EPPK1 ASB8 HIGD1B CRADD MIA2 CRISP1 CCR6
C6orf47 TAX1BP1 CLTA XBP1 PWP1 ARHGEF18 DIPK2B NCK2 ADCY3 CLPX CERS4 COPZ1 CAPN1 ATRX ETS2 XK DDB2 CFAP68 CHMP2B CEP68 GNAI3 CHRNG AFM BCR CTDSP2
ASIC2 BTF3 PLEKHH3 CRAT ENSA ARL4A FOXI1 BATF CDHR1 INF2 CIZ1 COL1A1 NUDT21 NAXD ARHGAP28 CA12 ADCY9 GNB5 ANP32A CASP6 MTERF3 TEP1 FUT9 AURKA SGF29
GRIN2A CACNA1G MYG1 ART1 SCYL3 HBS1L CTDSPL BMP3 CACYBP SYK C1orf54 STXBP1 DLGAP4 CHRDL1 ELK4 KCNF1 MSH6 CALD1 DCPH1 CFAP45 C5 DCTN5 ZWINT AKR1C3 CDC25B
CLDN15 ALG12 FBXL6 ALOX5AP SPP1 DENR ARID5B SEC61A2 DNMT3L PTGER4 ELAVL4 KCNJ5 OXA1L DLGAP1 NRF1 CLEC4A APPBP2 BABAM2 GTF2IRD1 RAP1GAP CCHCR1 AMZ2 DBP CBFA2T2 CDS2
ADAM17 ACAA2 CXCR5 DYRK1B PGRMC1 CLCN7 NOTCH1 GPR12 EP400 IGHM GMNN BUB1 ATP2B1 GFPT2 CDH17 CLU ABHD5 ITPR1 DNAJC9 RASGRF1 INTS3 PPIL2 CAPN10 GNAS ADH5

Down-regulated or lower (60):
- ACBD3 (acyl-CoA binding domain containing 3)
- ADAMTS7 (ADAM metallopeptidase with thrombospondin type 1 motif 7)
- AGFG2 (ArfGAP with FG repeats 2)
- ANO10 (anoctamin 10)
- AP3S2 (adaptor related protein complex 3 subunit sigma 2)
- APOA1 (apolipoprotein A1)
- ARF1 (ARF GTPase 1)
- ARHGAP35 (Rho GTPase activating protein 35)
- ARIH1 (ariadne RBR E3 ubiquitin protein ligase 1)
- ARNT (aryl hydrocarbon receptor nuclear translocator)
- ATP5MJ (ATP synthase membrane subunit j)
- BNC2 (basonuclin zinc finger protein 2)
- C22orf31 (chromosome 22 open reading frame 31)
- CACNA1I (calcium voltage-gated channel subunit alpha1 I)
- CALU (calumenin)
- CAPG (capping actin protein, gelsolin like)
- CASP1 (caspase 1)
- CBR3 (carbonyl reductase 3)
- CCNF (cyclin F)
- CDC14B (cell division cycle 14B)
- CHMP6 (charged multivesicular body protein 6)
- CLASP2 (cytoplasmic linker associated protein 2)
- CLPTM1 (CLPTM1 regulator of GABA type A receptor forward trafficking)
- CNPPD1 (cyclin Pas1/PHO80 domain containing 1)
- COBLL1 (cordon-bleu WH2 repeat protein like 1)
- COX7C (cytochrome c oxidase subunit 7C)
- DCAF8 (DDB1 and CUL4 associated factor 8)
- DICER1 (dicer 1, ribonuclease III)
- DPP6 (dipeptidyl peptidase like 6)
- ELP1 (elongator acetyltransferase complex subunit 1)
- ELP5 (elongator acetyltransferase complex subunit 5)
- EN1 (engrailed homeobox 1)
- ENDOU (endonuclease, poly(U) specific)
- ENPP1 (ectonucleotide pyrophosphatase/phosphodiesterase 1)
- FGF2 (fibroblast growth factor 2)
- FRMPD4 (FERM and PDZ domain containing 4)
- GABPB1-IT1 (GABPB1 intronic transcript)
- GABRQ (gamma-aminobutyric acid type A receptor subunit theta)
- HAUS7 (HAUS augmin like complex subunit 7)
- HS3ST1 (heparan sulfate-glucosamine 3-sulfotransferase 1)
- HTR3A (5-hydroxytryptamine receptor 3A)
- ICAM3 (intercellular adhesion molecule 3)
- IPO7 (importin 7)
- ITGA2B (integrin subunit alpha 2b)
- KCNA2 (potassium voltage-gated channel subfamily A member 2)
- KCNJ12 (potassium inwardly rectifying channel subfamily J member 12)
- KEAP1 (kelch like ECH associated protein 1)
- LILRA6 (leukocyte immunoglobulin like receptor A6)
- LPGAT1 (lysophosphatidylglycerol acyltransferase 1)
- NOC2L (NOC2 like nucleolar associated transcriptional repressor)
- NPC1 (NPC intracellular cholesterol transporter 1)
- PPP2R5D (protein phosphatase 2 regulatory subunit B'delta)
- RFX5 (regulatory factor X5)
- RPAP1 (RNA polymerase II associated protein 1)
- SESN1 (sestrin 1)
- TERF2IP (TERF2 interacting protein)
- TIMM9 (translocase of inner mitochondrial membrane 9)
- TMPO (thymopoietin)
- WASHC3 (WASH complex subunit 3)
- ZKSCAN4 (zinc finger with KRAB and SCAN domains 4)
